Gene list: CPC006 HA1E 24H-imd 0354-10.0
Species: Homo sapiens
Database: Enrichr library LINCS L1000 Chem Pert
Set type: genes differentially expressed after treatment with a drug or compound
Resource: https://clue.io/

Up-regulated or higher (192):
JAK1 DDX31 ADAMTS7 POLE2 OGT MTMR7 KAZALD1 CARMIL1 PVR ZSWIM1 MARK1 NEMP1 RNF34 ZSCAN32 DNMT3L MAPRE3 PTGES C5 CNTNAP2 HDAC6 EN1 ERG MELK SIGLEC8 TANK
GYS1 CAV2 CYP2W1 AKR1C2 IPO7 EDNRA ADAM23 GTF2H2B ITPR2 IDUA IRS4 SYK CSHL1 NCR3 PTK2B C2CD5 MAP2K2 ARHGAP12 ARHGAP19 BTF3P11 ALX3 DTL CT62 SDHAF3 CCL25
NPM1 FBXO11 GNAT1 AQP1 BMP7 ITGA7 GPATCH1 PCNA RNF39 PCSK2 CGGBP1 ZNF148 PACC1 ADH5 FN1 ZWINT ZSCAN5A HSPH1 ZXDB NBR1 EOLA1 TNK2 CD44 GIT2 CDK4
IGHM FUS MEIS3P1 PLS1 KCNJ1 HAVCR1 NR0B1 RPAIN ABR CBLL1 ERLIN1 KRT4 ING1 WWOX SPATA6 NR0B2 HFE TGM2 PLPBP DPYSL3 EMC7 KDM4A HSP90B1 PPP1CA OAT
UTP25 SUSD4 HIGD2A LCN2 RUSF1 CEBPZ KCNA2 HSD17B11 MAGOHB ITGA2B CBX3 PHKB HECW1 HEMK1 ZXDC DICER1 LAP3 SNCA TG UNC93B1 AGGF1 BHLHE40 CABP5 IGLV6-57 ENTREP3
ALG12 COL1A1 DCAF10 CTF1 ENDOU TJAP1 LIMK1 FAM184A ASRGL1 ARHGAP35 DYNC2LI1 COPS7A GUF1 KAZN NOTCH1 CA4 INVS TAX1BP1 HNF4G CPOX RPL28 ACTL7A HNRNPDL ARHGAP33 NRG1
CCNA2 TBC1D1 CDH3 GJA9 OXSR1 LMX1B HSPA1L APOE BCL10 CCR9 ZWILCH POU5F1P4 CDHR1 IL12A LILRB3 BCKDK CHMP4A EDA NREP PPP2R2D SYNRG MPC2 FOXC2 ITGA10 TAPBPL
PEG3 NPM3 ALDH3A1 DPT CEP76 CAV3 BCL2L10 PRPH PCNX1 HIGD1B DLEC1 TRIM13 CPD PRP4K CDC45 CCDC144A PSMB5

Down-regulated or lower (214):
ABCC3, ACOX1, ACSBG1, ADAM3A, ADCY1, ADCY2, ADCY3, ADRB2, ADSS2, AKT1, AKTIP, ALAD, ALG6, ALOX15B, ALPL, ANGEL2, ANKFY1, ANKRA2, ANXA10, ANXA11, AP3D1, APC, APC2, APMAP, APPBP2,
ARHGAP33, ARL1, ARNT, ASB1, ASIC2, ASPH, ATF4, ATP2C1, ATP6V1D, ATP8B4, B9D1, BABAM2, BAHD1, BBIP1, BBLN, BCL7A, BCLAF1, BIRC7, BTD, BTN2A2, C11orf71, C14orf93, C22orf31, CACNB1, CADM4,
CALR, CAPN3, CAPRIN2, CCDC59, CCDC81, CCL18, CCNC, CCZ1, CD55, CD7, CD82, CDC14A, CDC14B, CDC16, CDKN2D, CEP135, CFLAR, CHD7, CHL1, CHML, CHRNA4, CILP, CLEC7A, CLTCL1, CMAHP,
CNTLN, COCH, COPE, COPZ1, COPZ2, CPNE6, CPS1, CREBBP, CRYZ, CSGALNACT2, CSPG5, CTSS, CTSZ, CYP1A1, CYP21A2, CYP2A6, CYTL1, DAXX, DDX3X, DEGS1, DEPDC5, DFFB, DHRS7B, DHRS9, DKC1,
DKK3, DLK2, DNAJC1, DNPH1, DPY19L2P2, DRAM1, DRAP1, EGFR, EHD4, EIF3M, EIF5A, ELAVL4, ELOC, ENPP1, EPCAM, ERAL1, ESRP2, ESRRA, EVA1B, EXOC2, EXT2, FCMR, FGA, FGFR4, FIRRM,
FLAD1, FLJ11292, GAB2, GADD45B, GALE, GATA3, GFI1B, GHR, GMFB, GOLPH3, GORASP2, GRN, GTF2A1, GTF2E2, GUCY1A2, GUK1, GUSBP11, H2BC9, HBB, HCN2, HEBP1, HLF, HLTF, HMGCS1, IDH3A,
IDH3G, IL6ST, INSIG1, ITGB3BP, ITIH4, KIFBP, KNOP1, LBR, LRRC41, LYRM1, MAPKAPK2, ME2, MEF2C, NALF2, NCK2, NFATC4, NGRN, NIBAN1, NOLC1, NOP14-AS1, NUP133, NUS1P3, OPLAH, OXCT1, P2RY14,
P2RY2, PIGB, PLA2G15, POLG2, POP4, POU3F2, PRCP, PRSS23, PSMD9, PTPN1, PTPN21, PTPRC, PXN, RALA, RBCK1, RECK, RETREG2, RFNG, RGS2, RNMT, SATB1, SLC5A6, SLC75A1, SLCO5A1, SLITRK2,
SMC4, SNX6, SPDEF, STAT5B, TENT4A, TMCO1, TMEM230, TMEM268, TP53BP1, TRIM2, TSPAN3, WASF3, XBP1, ZNF79
